# SEPHS2

Organism: Homo sapiens
Source: Harmonizome dataset LINCS L1000 CMAP CRISPR Knockout Consensus Signatures
Set type: gene perturbation
Association: gene-gene associations by differential expression of gene A following perturbation of gene B
Measurement: gene expression by L1000 assay

selenophosphate synthetase 2. This gene encodes an enzyme that synthesizes selenophosphate from selenide and ATP. Selenophosphate is the selenium donor used to synthesize selenocysteine, which is co-translationally incorporated into selenoproteins at in-frame UGA codons. Genes encoding selenocysteine contain a stem-loop secondary structure in their 3' UTR called a selenocysteine insertion sequence (SECIS) element. The protein encoded by this gene contains a selenocysteine residue in its predicted active site. There is a pseudogene for this gene on chromosome 5. [provided by RefSeq, Aug 2013] (NCBI Entrez Gene Database, 22928)

Increased expression (250):
PBX1, RPS4Y1, FGFR3, CDC20, CCNB1, SRC, CCNA2, GINS1, NRN1, GLO1, ALDH5A1, PLS1, PCNA, SATB2, TSEN2, LMNB1, RDX, COLEC12, ENC1, EFHD1, PIP5K1B, SRSF6, ANP32E, CAMK2N1, GPM6A,
SLC26A2, DHFR, EPAS1, UGT2B17, PSIP1, PAICS, MSX1, PPP3CB, HS3ST1, DLGAP5, EIF1AY, NPR3, CSRP3, ERAP2, NQO2, ADAM28, DIP2C, ANP32A, TOMM20, COL4A5, ADARB1, KDM5D, CADM1, DDX42, TPX2,
SET, REG3A, GFAP, BPHL, SEPHS1, HPF1, PER3, NUSAP1, ALDH3A2, HTRA1, ZNF204P, TTC3, GTF2H2B, ADORA2B, PAX6, MUC16, TRIB2, TUBB2A, PPP3CA, CHKB, SLC25A13, SLC2A4RG, H1-10, SH3GLB2, CHST15,
PURA, RAB25, ANXA6, FOXF1, IGFBP5, TOX3, NCAPD2, ENO2, FOXG1, CUEDC1, TARBP1, LRBA, PTCH1, NR2F1, TIPRL, JADE2, GMDS, RXRA, IPO5, SH3BGRL, GNAS, RPS6KA1, VANGL1, AQP4, BIRC5,
IVNS1ABP, FUT9, LIG1, RHOA, DHTKD1, SRSF1, PPM1H, POLE2, SUMO3, ASPM, SKP2, HNRNPL, DAPK1, MFAP3L, BCLAF1, KIF11, SLC25A11, ENPP4, FZD5, RPS6KA5, LLGL2, ECI2, LGR5, TRIP13, SMYD3,
SPARC, SUCLG2, TPD52, SORD, RASSF2, F2R, AKAP7, MYH10, HLTF, MAMLD1, RAI14, KDELR2, AHCYL1, GJA1, SNX5, HNRNPA3, LEFTY1, MAP2K6, CENPF, UNG, HMGB2, SIK1, RSAD1, RRM2, NLRP2,
BAMBI, B3GALNT1, ZSCAN18, AKT1, ARHGEF9, ST6GALNAC2, PPAT, WNT5A, TDP2, DCK, HSDL2, HMGCR, TSPAN4, HNRNPH3, SUB1, ARHGEF12, CADPS2, PTTG1, NUDT6, EZH2, EHMT2, EFNB2, MIS18A, PSD3, FBXW2,
TYMS, MCM6, PEX11B, DRC9, SPA17, EREG, AGR2, RIOX2, ACSF2, EFEMP1, COL4A6, ZW10, RHOT1, ERO1A, CALD1, ACP6, SH3BP4, SEPTIN11, ATP2A2, MLPH, LANCL1, PBLD, ANKRD36, KIF15, UBE2G2,
CRNKL1, BTBD3, ATXN1, RAB40B, CCNF, LGSN, BRCA1, ADAMDEC1, ID3, TRMT5, BNIP3L, ME2, MEIS1, CDKN3, GDI2, CELSR1, BRD3, MYBL1, EPHB2, CYP26B1, HMGA1, ARHGDIA, PAPSS1, MEF2C, LSM2,
ZBTB38, HNRNPD, ALDH3A1, TCFL5, EIF2AK2, HMMR, ADH1B, MRPS27, CTNNB1, TCAF1, HOXA5, NUDT21, GALNT11, CDCA4, AMIGO2, AHI1, AMD1, IMPDH2, JAKMIP2, FAM169A, BASP1, CCK, CCNG1, NR1D2, TFDP1

Decreased expression (250):
KRT14, HSPA1A, HMOX1, CFB, CYP4B1, TM4SF1, AZGP1, CRABP2, CDKN1A, LSM5, PDZK1IP1, EGR1, CXCL8, GADD45A, KRT15, ISG20, XIC, LY96, TXNDC9, ATF3, CRYAB, SGK1, PMAIP1, RGS5, NEFM,
CAVIN3, EFNA1, CCL20, HSPB8, DDIT3, ASS1, GAREM1, COXFA4L2, NEFH, PEG10, CHI3L1, AGT, CXCL14, SLC43A3, FGG, H2BC5, CXCL2, CALCA, COL16A1, GPNMB, KRT5, PTPRE, NRIP3, MGLL, NSDHL,
TARP, PELI1, CHAC1, NDRG1, SPINK1, THBS4, DYRK3, PLIN2, MT1X, FABP4, RPS17, ASNS, ACTC1, SLC31A2, NIBAN1, ACSL1, MT1E, CALML3, MMP2, HSPA6, ARG2, S100A11, PYCARD, IFRD1, SUPV3L1,
NPC1, SERPINA3, TIPARP, INPP1, SH3BGRL3, TP63, S100A8, STX4, GAB2, TEX10, PFDN4, TTC39A, CRABP1, KRT17, TUBA4A, NNMT, KLF6, COL14A1, ORM1, NUPR1, TES, NUP58, LGALS8, MT1G, ADIRF,
DNAJA3, FGA, TNFAIP3, BTG1, RET, IFI27, UPP1, GULP1, CYB5R2, PDGFRL, EIF5B, FHL2, CCL2, SNCG, IL32, PDLIM4, PTN, ARHGEF2, MLLT11, HOXC6, PDCD4, RRAGC, TRIM29, MIR22HG, SLC2A1,
JMJD6, CHIC2, ALAS1, DUSP6, TNS1, GBP2, MCM2, GSTP1, KRT23, SERPINA1, CTSL, MKNK2, TENT5A, H2AC6, NEU1, NIT1, KRT6B, FYN, NGFR, IFIT3, ABCB1, SLC38A1, NFKBIA, SYNE3, RABEP2,
MT1H, KDM6A, SLC18A1, HBEGF, FGFR1, P4HA2, MT1HL1, P3H2, SLCO3A1, PELO, EPHA2, PPP1R15A, LOC283683, USP15, SERPINB2, FGB, ITGA5, MFSD1, CDC34, H2BC12, SCAND1, TMEM176B, TNFRSF21, RAP1GAP, INHBA,
OFD1, GNG11, ACKR1, RNF6, CACNA2D2, SLC35G2, SH3GLB1, UBFD1, DRAP1, DCLK1, FOSB, PDCD10, GRN, SLC2A6, HSPB1, MRPL13, MB, SOD3, ELOB, HOXD1, ARHGAP29, TAC1, CYB5R1, FOS, S100A2,
SEC61G, VAMP8, MYC, FNDC3A, NKG7, RHBDF1, P2RX5, POLDIP2, OSER1, BUD31, KHDRBS3, LBH, DCHS1, ETS1, RABGGTB, CSRP1, EIF5, SPRR2B, ESYT1, FOSL2, C4BPA, VTCN1, SC5D, FLT3, MVP,
USP3, RPS27L, SLC30A1, EHD3, AQP3, PPP1R3C, LUM, SEPTIN10, LYRM1, RGS16, MSRB1, MXD4, RGS4, WDR45, CREBBP, CD55, RND3, ORMDL2, GABRE, BCAT2, PSME4, SFRP4, AIM2, PLAAT3, LRRC41

Link: https://ncbi.nlm.nih.gov/gene/22928
